BRD-K67035256
Homo sapiens, Harmonizome dataset LINCS L1000 CMAP Chemical Perturbation Consensus Signatures

Set type: small molecule perturbation
Association: gene-small molecule associations by differential expression of gene following small molecule perturbation
Measurement: gene expression by L1000 assay

Increased expression (52):
TMEM156 NGRN ENOPH1 RCBTB1 EVI5 LUZP2 MYCN LRP1B ZBBX RPL41 PARK7 VPS33B SGCG MAN2B2 EPS8L1 SLC25A21 VAMP8 SP4 TSGA10 MAP3K9 SRPK2 VAV3 MRFAP1L1 CPA2 ARAP2
LRP2BP NRTN SCN1A IQCH MCTP2 PPARGC1A ITGAV DNAI2 ACOX3 PEX1 PSG2 GRIA3 THUMPD2 CXCR6 CYP1A1 KIF3A KIF1A CDH10 DLL3 CHMP2A DNAI7 GPR19 FIG4 TET3 PSG9
RNF13 GPR50

Decreased expression (44):
- ELP1 (elongator acetyltransferase complex subunit 1)
- SH3BP5 (SH3 domain binding protein 5)
- RNH1 (ribonuclease/angiogenin inhibitor 1)
- PFKL (phosphofructokinase, liver type)
- SPTLC1 (serine palmitoyltransferase long chain base subunit 1)
- GRHPR (glyoxylate and hydroxypyruvate reductase)
- U2AF1 (U2 small nuclear RNA auxiliary factor 1)
- RNF130 (ring finger protein 130)
- PRMT2 (protein arginine methyltransferase 2)
- PRLR (prolactin receptor)
- PLA2G4A (phospholipase A2 group IVA)
- POU4F1 (POU class 4 homeobox 1)
- DNAJA3 (DnaJ heat shock protein family (Hsp40) member A3)
- DNAJB6 (DnaJ heat shock protein family (Hsp40) member B6)
- SHB (SH2 domain containing adaptor protein B)
- BNC2 (basonuclin zinc finger protein 2)
- BCL2L2 (BCL2 like 2)
- IFITM1 (interferon induced transmembrane protein 1)
- BCL2L14 (BCL2 like 14)
- RALB (RAS like proto-oncogene B)
- FGFR2 (fibroblast growth factor receptor 2)
- ACOX2 (acyl-CoA oxidase 2)
- CFI (complement factor I)
- COL1A2 (collagen type I alpha 2 chain)
- KHSRP (KH-type splicing regulatory protein)
- PRKAR2A (protein kinase cAMP-dependent type II regulatory subunit alpha)
- B2M (beta-2-microglobulin)
- ADCY3 (adenylate cyclase 3)
- GOLGA2 (golgin A2)
- ICOSLG (inducible T cell costimulator ligand)
- DUSP13B (dual specificity phosphatase 13B)
- NCKIPSD (NCK interacting protein with SH3 domain)
- NAB2 (NGFI-A binding protein 2)
- PRKCD (protein kinase C delta)
- HACL2 (2-hydroxyacyl-CoA lyase 2)
- PAXBP1 (PAX3 and PAX7 binding protein 1)
- PFKFB4 (6-phosphofructo-2-kinase/fructose-2,6-biphosphatase 4)
- DYRK1A (dual specificity tyrosine phosphorylation regulated kinase 1A)
- ZFPM2 (zinc finger protein, FOG family member 2)
- TMEM87A (transmembrane protein 87A)
- USP16 (ubiquitin specific peptidase 16)
- CTSE (cathepsin E)
- HPRT1 (hypoxanthine phosphoribosyltransferase 1)
- ST6GALNAC4 (ST6 N-acetylgalactosaminide alpha-2,6-sialyltransferase 4)
